# CPC007 A375 24H-ncgc00183237-01-10.0

Organism: Homo sapiens
Source: Enrichr library LINCS L1000 Chem Pert
Set type: genes differentially expressed after treatment with a drug or compound
Resource: https://clue.io/

Up-regulated or higher (104):
ADD3, ADH5, AFF1, ALDH3A2, AMIGO2, ANGPT2, ANXA11, ANXA2P1, AP2S1, APEH, ARHGEF3, ARID4B, ASGR2, ASMT, ASRGL1, ATAD2, ATP2A3, ATP6V0E1, BCKDK, BCL2L14, BCL6, BRD3OS, BTF3P11, C2CD5, C5,
CAT, CBLL1, CCDC144A, CCDC22, CCL25, CCND1, CDH3, CDK10, CDKN2D, CEP76, CFH, CHST5, CLDN7, CLTB, CRTC1, CTRB2, DCAF10, DHX9, DNASE2, DPT, DYNC1LI2, ECEL1, EHD1, EIF1AX, EPN2,
EPOR, ERLIN1, GABRA3, GAPDH, GAR1, GCFC2, GRID2, GULP1, HLF, HSD17B11, IL27RA, IPO7, ITGB3, KAT7, KCNQ2, LAMA2, MAIP1, MAP2K2, MAPKBP1, MARS1, MEIS3P1, MNAT1, MT1G, MTMR7, NBR1,
NCR3, NOLC1, NOTCH1, NR2F6, NRG1, PGGHG, PLS1, PMPCA, PNLIPRP2, POLE2, PPP1R14B, PRKAG2, PRKX, PRY, PTK2B, RAD50, RPA2, SGF29, SLC27A3, ST3GAL6, TALDO1, TANC2, THAP11, TNPO2, TPI1,
UBE2C, UTP14A, XK, ZNF512B

Down-regulated or lower (43):
- HNF4A (hepatocyte nuclear factor 4 alpha)
- CHN2 (chimerin 2)
- ARHGAP33 (Rho GTPase activating protein 33)
- ZNHIT2 (zinc finger HIT-type containing 2)
- ZNF783 (zinc finger protein 783)
- FN1 (fibronectin 1)
- ENOPH1 (enolase-phosphatase 1)
- AIMP1 (aminoacyl tRNA synthetase complex interacting multifunctional protein 1)
- CLEC7A (C-type lectin domain containing 7A)
- DTNA (dystrobrevin alpha)
- CALM1 (calmodulin 1)
- KAT8 (lysine acetyltransferase 8)
- CCDC33 (coiled-coil domain containing 33)
- GINS2 (GINS complex subunit 2)
- RTF2 (replication termination factor 2)
- ACO2 (aconitase 2)
- APOA1 (apolipoprotein A1)
- DCLRE1C (DNA cross-link repair 1C)
- AP1M2 (adaptor related protein complex 1 subunit mu 2)
- KIAA0319L (KIAA0319 like)
- CLN5 (CLN5 lysosomal BMP synthase)
- CPOX (coproporphyrinogen oxidase)
- DCAF6 (DDB1 and CUL4 associated factor 6)
- TLE1 (TLE family member 1, transcriptional corepressor)
- HBB (hemoglobin subunit beta)
- AAGAB (alpha and gamma adaptin binding protein)
- ATG3 (autophagy related 3)
- RADX (RPA1 related single stranded DNA binding protein, X-linked)
- HLA-DRB6 (major histocompatibility complex, class II, DR beta 6 (pseudogene))
- ADAP1 (ArfGAP with dual PH domains 1)
- CCDC40 (coiled-coil domain 40 molecular ruler complex subunit)
- PPP2R5A (protein phosphatase 2 regulatory subunit B'alpha)
- AK2 (adenylate kinase 2)
- EIF5A (eukaryotic translation initiation factor 5A)
- CSGALNACT2 (chondroitin sulfate N-acetylgalactosaminyltransferase 2)
- BCL7A (BAF chromatin remodeling complex subunit BCL7A)
- FLJ11292
- NUDT7 (nudix hydrolase 7)
- DCP1A (decapping mRNA 1A)
- CD3E (CD3 epsilon subunit of T-cell receptor complex)
- HAVCR1 (hepatitis A virus cellular receptor 1)
- CTDP1 (CTD phosphatase 1)
- CPNE6 (copine 6)
